Organism: Homo sapiens
Source: Harmonizome dataset LINCS L1000 CMAP Chemical Perturbation Consensus Signatures
Set type: small molecule perturbation
Association: gene-small molecule associations by differential expression of gene following small molecule perturbation
Measurement: gene expression by L1000 assay

Increased expression (270):
MCTP1, MARK1, PIK3C3, CSF2RB, LASP1, FBXO28, CAMTA1, GIMAP5, BTN2A2, MYL6, CXCL9, TFEC, TBCB, LGALS2, RPS10, PLEKHO2, ZNF345, JCHAIN, TMEM144, BPHL, IGF2R, IDO1, NR1H3, MANEA, PLCB4,
CALCOCO1, NECAP1, SPAG7, CD63, FKBP15, RPL32, TNFSF18, SLC25A38, ICAM1, NMRK1, CYLD, TMEM258, GIMAP4, ABCF1, RNF130, CCRL2, CCL20, DNAJC28, RNF41, RPL27A, FLOT1, RAB26, ATG7, MICU1, GZMK,
TRIM24, PLAA, IRF1, MMP9, ATP5F1B, PSMB6, MMP8, TMEM39B, DYSF, GNAT3, LIN37, PUM1, APIP, PNRC1, TFF3, WDR45B, EIF2B1, P2RX4, PRDM4, COX6A1, FAM13A, SELE, PTEN, FAM50B, HNRNPA1,
TBC1D9, P2RY13, RIPK1, GOLGA1, WDR33, CXCL10, CERS6, BTN2A1, ZNF175, GBP1, PEF1, MAN1A2, ASAP2, EHD3, RPS18, SPINT2, MYCT1, GNS, BSDC1, MS4A2, TSC2, GPATCH1, NDUFS2, AGTPBP1, HOXA5,
DCAF1, MILR1, HES1, WDR37, SYN3, DNM3, ATG4A, STX8, HEXA, CASC3, IGSF6, MTCH1, GVINP1, GNRHR, ARL2, PNISR, SORBS2, PRUNE2, PTP4A2, MCCC1, GULP1, TOPORS, ANAPC5, CXCR6, VPS8,
BTN3A3, BMP6, TRIM44, BTN3A1, SCAPER, HMGA2, PDK1, AGAP1, TBCE, TXLNA, PCBP2, ECHDC3, HLA-E, RNF122, PIAS4, ESYT1, PDE1C, GGNBP2, AJAP1, TBC1D30, KIF23, MYLK, UBE2J1, RPS15, MMUT,
ZNF302, TNS3, P2RY14, PSMB9, ZNF668, UBR2, IL18R1, DGLUCY, TRAF6, SNAP91, MAN2B2, PLD1, MEST, NUBP1, CAMK2B, ARMH3, IL7, ZFPM2, TNIP2, INPP4A, ADH6, QDPR, CD2, JUP, ZHX2,
UPF2, CAVIN2, SLC61A1, MYO1D, VPS37C, CD3D, PDK2, RAB1B, FCHSD2, MINDY3, VAMP1, RIPOR2, ZNF695, PPIP5K1, ZNF235, DNASE2, CEACAM6, ARPP21, CD5L, HAUS5, KCNJ2, CCDC106, ZMYM6, CEP97, ZNF263,
SLC35A5, WBP1L, NIN, XKR8, KCNS3, ITGB3, RIC8B, PFDN5, TGM2, MAPK14, RERGL, USP48, PFN1, NMBR, MINDY1, APOBEC3B, CXCL11, FAM114A1, RARS1, ATP5ME, PGGT1B, WASHC5, RPS24, SCGN, MMRN1,
PSMD9, SLAMF8, TAS2R16, DRC9, USP3, KLRK1, TMEM147, BTN3A2, CCN3, GTF2F2, OPTN, ECI2, HPGDS, TXK, RAB5B, BRD2, SUMO1, ENOX2, ARSB, BST1, DDAH2, CXCL13, NAGA, SSR2, TTLL1,
TAS2R9, SV2C, TCEA2, LTA4H, SHTN1, TMEM176A, M6PR, NVL, ZNF232, TNFRSF17, PIK3IP1, PECR, YARS2, ATG101, PADI4, IFT27, GNG11, EXOC2, RGL1, MSRB2

Decreased expression (374):
TMSB10 HNF1B NME1 GRIA1 S100A4 FRAS1 RUNX3 DHRS2 CATSPERZ ASIC4 CRYBG2 SLC22A14 MXRA7 SCNN1B GPR75 RECQL5 OBSCN PROP1 PSCA IL36A NCR2 GJA3 HOXB1 PRDM12 PHKG1
TSSK1B DNASE1L2 PTGER1 ADGRB1 TUBB6 PDHA2 SIGLEC8 TPSD1 SMC4 BARX2 FNDC8 HIGD1A SLC13A4 AKR1C2 RPGRIP1 HEATR6 RAB5IF HAUS7 GJC2 TSC22D4 TRAF4 ODF1 MST1 PIN1P1 NECAB3
DUX4L8 ANPEP LPAR2 PCDHB3 FCER2 MROH7 PRELID3B EMX1 MKRN3 MEGF6 ADAMTSL4 DZANK1 KRT83 RHBDD3 A4GNT SYNDIG1 DNAH17 MASP1 PHF7 DHX58 CYP2U1 ZNRF4 ATP6V0B CARD14 SMCP
GAPDHS MRC2 GPR132 NSMF HTR3B FGF6 RGS14 POTEKP PPIL6 ARTN GFUS SERPINB13 ZBTB24 EPHB6 SMPD2 WWC1 PDE9A EBNA1BP2 LOXL3 H2AC14 ZNF14 STARD7 CHRM4 NFIC B4GALNT1
STK11 INE1 ACTL7B TRIM5 OVOL1 PCDHGA9 PRSS50 CST8 PMS2P5 PDXK CACNG5 GDPD3 DLX4 VAX2 POLG2 ECM1 PLXNB1 HTR1D WDR4 ADAM29 PDE6H KRT85 SMARCA5 H1-3 EEF1D
MYDGF CCIN FBLN2 CUX2 HROB GJA8 CLDN9 S100G CACNA1G SPAG8 ALPP KCNE2 ABCA4 TFF2 PRR34 OPRL1 WNT6 LRCH4 POP1 PRRG3 SPI1 PPAT PANK2 SIM2 OXCT2
TACR3 VWA7 OPLAH BICDL1 CCDC70 TREX2 PRAMEF12 GABRE B3GAT1 OASL SEC14L2 ZKSCAN7 DENND6B ZNF3 PAICS SSTR3 ENTREP2 EEF1AKMT2 CORO2A PDE6G RPL10L CD1B RASAL1 CLUL1 ADAM11
CCDC134 FRMD1 PSKH1 AKR1C1 NBR2 GAS8-AS1 MDFI TAF1C SLC5A5 DISC1 PMS1 APEH SLC19A4P HR NPPB PSPN CXCR1 OXT ARHGDIG DOC2A COASY FAM153A KIRREL1 PRRX2 BTNL8
CD37 TTC9 MYH13 COLQ MYCNOS EPHB4 SERPINB5 USP20 NR2E1 NEUROG1 TTYH1 RASSF7 KCNK7 C1QL1 PRM1 ZPBP DECR1 MAP3K19 CLCN2 NFIX TCOF1 RS1 PSD4 TEX13B SLC67A1
PLEC MGAT3 TAFAZZIN NUP188 UBOX5 CDC14B CRYBB2 BET1L TUT1 NFE2 IL13 IER5 TSPAN32 OR2H1 KCTD17 MAP3K10 LYPLA1 THEM6 PAX1 IL1R2 BMP10 GRIN1 TRIM25 WDR62 CDS1
TNK2 CLDN18 CLUHP3 VAMP7 H2AC13 ADAM8 CSNK2A1 RPE65 CEND1 ARHGAP4 MS4A5 VGLL1 CSK MSC SEMA4G INF2 SLC6A4 GMPPA CHRNB2 CA7 RHOG RAPGEF3 KMT2D PFKFB4 TGM3
AIMP2 DIO2 SLC5A2 CA6 AQP2 FAM182A RCC1 TMSB4Y FBXO24 HSPB7 NPAS2 APH1A HCG9 RASGRP2 TUBG1 PIWIL2 WNT7A PNMA2 RSPH6A ASMTL-AS1 GNB3 PADI3 KCNJ5 EDA2R SSTR4
ACTA2 KDELR2 ADPRH CYP3A5 MRPL12 TWIST1 PRPF40A POLL KPLCE VRTN RGS10 CLDN17 OMG ARHGEF38 PRSS22 TNFSF14 UNC93B1 IFNB1 GPATCH4 YIPF2 PDIA2 FMNL1 CAV2 TSPO2 TUBA3D
GBX1 RRM1 RGS6 PDZK1 NKX6-1 GCNT3 CCR8 EPHB1 DDX31 MAP2 GJA5 DUSP21 BOP1 VDAC1 AGPAT2 LCN1 TMX1 NXPH3 TSNAXIP1 KSR1 ACTL7A MAB21L4 MBD3 TAGLN2 POLDIP2
PRDM11 MTHFR ACAA2 COL3A1 HSD17B2 PITX3 ZNF701 PDLIM2 DRC4 DNTT DTNA POU2F2 CAAP1 SH2D3A FBXL6 TNFRSF4 CRHR2 GRTP1 PUF60 GRM2 AANAT TAGLN SLC25A32 ADCY7

Set: BRD-K16717067
